Organism: Homo sapiens
Source: Enrichr library LINCS L1000 Chem Pert
Set type: genes differentially expressed after treatment with a drug or compound
Resource: https://clue.io/

Up-regulated or higher (175):
ABCA5, ABCA6, ACTL7B, ACTL8, AGL, AGO2, AKIRIN2-AS1, ALDH18A1, ANGPTL2, ANKMY1, ANKRA2, AOX1, AP1M2, APMAP, APOO, AQP1, ARHGAP25, ARHGEF2, ARHGEF3, ARID5B, ARIH1, ARL6IP1, ARPC2, ARRB2, ASB1,
ASIC2, ASMT, ASPN, ATG9A, ATP11A, ATP13A3, ATP2B1, ATP2B4, ATP2C1, ATP6V1C1, ATXN10, ATXN2L, AVPR1A, B4GALT4, BAHCC1, BBS4, BCL10, BCLAF1, BCR, BLVRB, BOP1, BRS3, C11orf71, CA4, CACNG4,
CACNG5, CAMK1G, CARMIL1, CBX3, CCHCR1, CCL5, CCND1, CCNG2, CCR9, CD244, CD47, CD52, CD6, CDC14B, CDC40, CDKN1C, CEACAM1, CENPS, CEP85, CERS4, CETN2, CGREF1, CHD8, CHI3L1, CHMP1B,
CHRNA9, CIB2, CLDN7, CLN8, CMAS, CNPY2, COL1A1, COLGALT2, CORO1B, CST8, CTBP1, CYP3A43, CYP51A1, DDX28, DERA, DHRS7, DKK3, DNAH6, DNAI2, DNAJB4, DPYSL3, DYNLT1, EHMT1, EIF1AX, EIF4E,
EIF4E2, EIF4EBP2, EMC7, EML4, ENDOU, ENPP1, EP400, EPB41L2, EPB41L3, EPHA3, ERAP1, ESR1, F11R, FAIM, FAM149B1, FDFT1, FGF5, FZD3, G3BP1, GMCL1, GNAS, GPATCH1, GRAMD1B, GTF2H2B, HAGH,
HAS1, HCG4, HDAC6, HEBP1, HERPUD1, HES1, HEY1, HFE, HKDC1, HLA-DRA, HLF, HLTF, HNF4G, HTR5A, JPT2, KCTD5, KIF5C, LDLRAD4, LOXL3, MLN, MRPL11, NFATC3, NOP14-AS1, NUSAP1, PAX4,
PAX8, PHKB, PLCE1, POLR1C, PPARG, RAC2, RAD51C, RADX, RAP1GAP, REEP5, RNMT, SH3BP5, SLC5A6, SMAD3, SPAG7, SPEN, SYK, SYNGR3, TBC1D1, TBC1D9B, TKFC, TP53, UTP14A, VGLL4, ZNF451

Down-regulated or lower (55):
ABR ADAMTS8 ADK AKAP9 ANGEL2 ANGPT2 ANK2 API5 APOA1 APOOL ASS1 CD27 CDC27 CFLAR CLEC7A COL4A3 CPOX CTTN CYP2E1 CYP2W1 DECR2 DMAC2 DMPK DNAH3 DOCK9
DPT DPYSL4 DR1 DUSP4 EBP EFNB3 EIF5A FZD9 GALNT10 H2BC8 HBS1L ICAM3 IGF2R IMPDH1 ISL1 ISYNA1 JMJD7 KDM6A KIAA0319L LHFPL6 MCOLN1 NRAS NSUN5 QKI RFC5
RGS9 STX4 TJAP1 TOP2A WASHC4

Set: CPC019 HEPG2 6H-BRD-K91145395-10.0
